# Crest-Specific Rbfox2 Craniofacial Cleft GSE127245 1

Organism: Mus musculus
Source: Enrichr library RNAseq Automatic GEO Signatures Mouse
Set type: genes differentially expressed between conditions of a GEO RNA-seq study

Up-regulated or higher (250):
1500011B03Rik, 1700088E04Rik, 2210408I21Rik, 6430548M08Rik, Abcb1a, Dcc, AC139131.1, Add2, Adgrv1, Ahi1, Ajap1, Akap6, Akirin2, Akt3, Apbb1, Apc2, Arf2, Arg2, Atcay, B3galt4, B4galt4, Bcl2l1, Bend6, Bhlha15, Bin2,
Cadps, Calcoco2, Cbln1, Cbln2, Ccdc40, Cckar, Cd24a, Cd320, Cdh22, Cdk5r1, Celsr3, Cep70, Chgb, Chl1, Chn1, Chrnb2, Cimap2, Cimip3, Cmas, Cnr1, Cntnap5a, Crmp1, Crym, Csrnp3, Ctnna2,
Cxxc5, Cyp39a1, D2hgdh, D430019H16Rik, Dach1, Dcx, Dennd2a, Diras1, Dnajc6, Dpysl3, Dscam, Dusp4, Dusp8, Efr3b, Eif3j1, Elavl3, En2, Eps8l1, Erc2, Etnppl, Exoc2, Fam131b, Fam32a, Fam78b, Fbll1,
Fbxo21, Fgd4, Flvcr1, Foxa1, Foxc2, Foxj1, Fsd1l, Gabarapl1, Gfer, Gm12751, Gm12993, Gm13135, Gm14150, Gm14387, GM15440, Gm15501, Gm20521, Gm20589, Gm26897, Gm8116, GM9864, Gpr141b, Gpr22, Gprin1, Gtf2e1,
H1f2, Hmgcll1, Hoxa2, Ina, Insm2, Jakmip2, Jmjd7, Jph3, Kif5c, Lcmt2, Ldoc1, Limd2, Lmx1a, Lpcat1, Lrrc34, Lrrc4c, LTO1, Ly86, Lynx1, Lypd1, Mageb3, Magee1, Map2, Map3k13, Map3k9,
Map6, Mapt, Mex3d, Mfap1b, Mgst1, Mkrn1, Morn4, Mtcl3, Mxd1, Mylk3, Myo16, Nalf1, Nanos1, Nap1l2, Nap1l3, Nfasc, Nphp1, Ntmt2, Oc90, Oga, Oprm1, Pak5, Parp6, Pcp4, Peli2,
Pgm2l1, Pigt, Pik3cb, Plac9, Plet1, Pnkp, Pnrc2, Pou2f2, Pou6f2, Ppbp, Ppfia2, Ppih, Ppm1e, Ppm1h, Ppp1r12b, Prr3, Prss56, Ptgdr2, Pxmp2, Rab11fip4, Rab39b, Rab3b, Rab3c, Rab42, Ralgps1,
Rbm4, Rbp3, Rcan2, Rec8, Resp18, Rims4, Rit2, Rnaset2b, Rnd2, Rnd3, Rnf114, Rnf14, Rnf145, Rps10-ps2, Rragb, Sbk1, Scrt1, Scrt2, Serpina3f, Sertm1, Sgip1, Sgtb, Shank2, Slc38a5, Slc39a5,
Smc1b, Smim18, Smpd3, Snrpn, Sort1, Spg11, St8sia1, Stmn2, Svop, Syp, Tagln3, Taok3, Tbc1d9, Tex38, Tkt, Tmcc1, Tmem130, Tmem169, Tmem178b, Tmem254, Tmod2, Trim8, Tspyl4, Ttbk1, Ttll1,
Ttr, Tub, Tuba4a, Tubb3, Tvp23a, Ulk2, Vps39, Wars1, Wdpcp, Xkr7, Xpr1, Ypel5, Ywhag, Zbtb2, Zbtb46, Zfp143, Zfp358, Zfp536, Zfp747l1, Zfp775, Zfp869, Zfp882, Zfp955b, Zscan2, Zswim5

Down-regulated or lower (250):
1110059E24Rik, 1700028K03Rik, 1700109H08Rik, 2410024N13Rik, 3110070M22Rik, 4930562C15Rik, a, AA986860, Acaa1b, Acbd4, Acp6, Acta2, Adam33, Adamts2, Adamtsl2, Aldh1a2, Aldh1a3, Aldoa, Alkbh3, Anxa1, Apol7b, Apom, Art5, Ascl5, Astl,
Atp11a, AU018091, Bicdl2, Bmal2, Btn1a1, CAAA01093181.2, Card19, Casr, Ccdc107, Ccn5, Ccnl2, Cdc42bpg, Cdh15, Cdh26, Cela1, Cftr, Ch25h, Chrd, Chrnd, Ciita, Clca3a2, Cnn2, Col1a1, Col24a1, Cpa6,
Crispld1, Crlf1, Crybg2, Csrp1, Ctf1, Cxcl14, Cyp2d22, Dbpht2, Dennd2c, Dhrs7c, Dkk1, Dnah12, Dnase1l3, Dnm1, Dock10, Dsc2, Dus3l, Dusp11, Dusp12, Eaf2, Edaradd, Ehbp1l1, Eif3j2, Eif4ebp1, Entpd3,
Entrep3, Epb41l2, Epb41l3, Ephx1, Eps8l2, Epyc, Erg, Esyt1, Etl4, Evi2b, F2, Fcho2, Fkbp14, Fkbp7, Fndc1, Foxj2, Foxl2, Gabrp, Ganc, Gatm, Ggcx, Glce, Glra3, Gm14305, Gm16867,
Gm18180, Gm18716, Gm20695, GM21958, Gm21992, Gm26992, Gm29394, Gm29603, Gm3650, Gm38392, Gm43064, Gm45194, Gm5786, Gm5898, Gm6473, Gm6641, Gm6882, Gm8108, Gm8206, Gpc5, Gpr83, Grhl3, H2bc26, Hipk4, Hmg20b,
Hsbp1l1, Hspa1b, Hycc1, Ifi44, Ift172, Inf2, Itga3, Itga8, Kcne3, Kcne4, Kcnk13, Kera, Klf14, Kremen2, Krt7, Krt75, Lama5, Lamp2, Lax1, Lpar3, Lvrn, Map2k3, Meiob, Meox1, Mfsd11,
Mgp, Mkx, Moxd1, Mr1, Mroh2a, mt-Nd3, Mtrnr2l7, Myadm, Myl9, Myo1c, Myo1h, Myo9b, Nectin4, Nexn, Niban1, Nipsnap1, Nkx2-5, Nnmt, Nod2, Nptn, Or6k3, Otulinl, P3h3, Pax1, Pax3,
Pcdhb10, Pcdhb8, Pcdhga6, Pdgfrl, Pdzd7, Per2, Perp, Pgm5, Pip5k1c, Plagl1, Plekhg6, Pmepa1, Ppihl, Ppl, Ppm1j, Prkcd, Prkcq, Prokr2, Prss16, Prss53, Ptch2, Ptger2, Rasgrf2, Rbfox2, Rgs14,
Rgsl1, Rnf128, Rtl3, Rtn4rl1, Rwdd3, Ryr1, Scai, Scn2b, Sec61a2, Sema3f, Septin10, Septin4, Serpinc1, Serpine2, Sfn, Sfxn2, Sfxn4, Sgcg, Shisa3, Slc29a1, Slc2a3, Smarca2, Xdh, Spef1l, Sspn,
Stac3, Tacstd2, Tagln, Tbc1d31, Tbc1d4, Tbx22, Tekt2, Timd2, Tmem143, Tmem278, Tmtc3, Tnfrsf12a, Tnmd, Tpcn2, Tpm1, Tubgcp4, Usp13, Vgll2, Wif1, Wnt10b, Xkr5, Zcchc7, Zfas1, Zfp185, Zscan18

Study: GSE127245
